Gene list: BRD-A13122391_16-HYDROXYTRIPTOLIDE_COV644_6.0_h_0.08_um
Species: Homo sapiens
Database: Harmonizome dataset LINCS L1000 CMAP Signatures of Differentially Expressed Genes for Small Molecules
Set type: small molecule perturbation
Association: gene-small molecule associations by differential expression of gene following small molecule perturbation
Measurement: gene expression by L1000 assay

Increased expression (90):
CRYBG1, CEACAM1, PAX6, FCGBP, CORO1A, SIRT3, BGN, XIST, FBN2, CPE, CKB, IGLJ3, IL7R, HLA-DQB1, CELF2, MZB1, PDLIM3, TRIB1, CA4, ALOX5AP, ROBO1, CD52, TSPAN12, IGHM, GPM6A,
SULF1, PRKACB, IGLL3P, LYPD1, GLUL, ISG15, PTPRN2, CXCL9, CPB1, CEACAM7, CCL5, SOX11, DNAJC12, DHDDS, FGFR3, ID4, HSP90B1, CXCL10, DPYSL3, CEP57, INSM1, GUSBP11, PAPSS2, ENO1, IGFBP5,
SST, TRDV3, STC1, CLCA1, PBX3, JCHAIN, PTPRZ1, PNPLA4, PKIA, P3H2, BAX, ATP2A3, AP3D1, PRKCI, MS4A12, FST, CA1, IGKV3-20, CACNA2D2, IGKV4-1, ADA2, MXRA5, TPMT, CLCA4, ARHGDIA,
ACKR3, IGHD, TFPI2, WARS1, COL3A1, PCK1, SEPTIN2, CXADR, 1060P11.3, ANKRD11, COL1A2, PEG10, UGT2B17, PRTN3, LHX2

Decreased expression (98):
- ACLY (ATP citrate lyase)
- ADAMTS5 (ADAM metallopeptidase with thrombospondin type 1 motif 5)
- AKR1B1 (aldo-keto reductase family 1 member B)
- AKR1C3 (aldo-keto reductase family 1 member C3)
- ALDH1A1 (aldehyde dehydrogenase 1 family member A1)
- APLP2 (amyloid beta precursor like protein 2)
- ARID4B (AT-rich interaction domain 4B)
- ARL6IP1 (ARL6 interacting reticulophagy regulator 1)
- ATP6V1D (ATPase H+ transporting V1 subunit D)
- CASP2 (caspase 2)
- CDC25A (cell division cycle 25A)
- CDKN1C (cyclin dependent kinase inhibitor 1C)
- COCH (cochlin)
- CTSB (cathepsin B)
- CX3CR1 (C-X3-C motif chemokine receptor 1)
- CXCL12 (C-X-C motif chemokine ligand 12)
- CYP1B1 (cytochrome P450 family 1 subfamily B member 1)
- CYTL1 (cytokine like 1)
- DDX3Y (DEAD-box helicase 3 Y-linked)
- DENND2D (DENN domain containing 2D)
- DKK1 (dickkopf Wnt signaling pathway inhibitor 1)
- DLG5 (discs large MAGUK scaffold protein 5)
- DNAJA1 (DnaJ heat shock protein family (Hsp40) member A1)
- DNAJB1 (DnaJ heat shock protein family (Hsp40) member B1)
- EIF1AY (eukaryotic translation initiation factor 1A Y-linked)
- EPCAM (epithelial cell adhesion molecule)
- EPHX1 (epoxide hydrolase 1)
- FHL2 (four and a half LIM domains 2)
- GATA3 (GATA binding protein 3)
- GDF15 (growth differentiation factor 15)
- HOXC6 (homeobox C6)
- HSPA14 (heat shock protein family A (Hsp70) member 14)
- HSPA1A (heat shock protein family A (Hsp70) member 1A)
- HSPA8 (heat shock protein family A (Hsp70) member 8)
- HSPH1 (heat shock protein family H (Hsp110) member 1)
- IGFBP4 (insulin like growth factor binding protein 4)
- IRS2 (insulin receptor substrate 2)
- ITFG1 (integrin alpha FG-GAP repeat containing 1)
- JMJD1C (jumonji domain containing 1C)
- JMJD6 (jumonji domain containing 6, arginine demethylase and lysine hydroxylase)
- KIN (Kin17 DNA and RNA binding protein)
- KRT15 (keratin 15)
- LDHB (lactate dehydrogenase B)
- LDLR (low density lipoprotein receptor)
- LIMCH1 (LIM and calponin homology domains 1)
- LMO2 (LIM domain only 2)
- LTBP3 (latent transforming growth factor beta binding protein 3)
- LYN (LYN proto-oncogene, Src family tyrosine kinase)
- MAFB (MAF bZIP transcription factor B)
- MAPT (microtubule associated protein tau)
- MARCKSL1 (MARCKS like 1)
- MCL1 (MCL1 apoptosis regulator, BCL2 family member)
- MKI67 (marker of proliferation Ki-67)
- NET1 (neuroepithelial cell transforming 1)
- NETO2 (neuropilin and tolloid like 2)
- NFKBIA (NFKB inhibitor alpha)
- NNMT (nicotinamide N-methyltransferase)
- NPC2 (NPC intracellular cholesterol transporter 2)
- NRN1 (neuritin 1)
- NUP58 (nucleoporin 58)
- NUP98 (nucleoporin 98 and 96 precursor)
- OAT (ornithine aminotransferase)
- PER2 (period circadian regulator 2)
- PFKFB3 (6-phosphofructo-2-kinase/fructose-2,6-biphosphatase 3)
- PFKP (phosphofructokinase, platelet)
- PHYH (phytanoyl-CoA 2-hydroxylase)
- PLAAT3 (phospholipase A and acyltransferase 3)
- PLK1 (polo like kinase 1)
- PPARG (peroxisome proliferator activated receptor gamma)
- PPIF (peptidylprolyl isomerase F)
- PRAME (PRAME nuclear receptor transcriptional regulator)
- PRKD3 (protein kinase D3)
- PROM1 (prominin 1)
- PSIP1 (PC4 and SRSF1 interacting protein 1)
- PTER (phosphotriesterase related)
- QPCT (glutaminyl-peptide cyclotransferase)
- RAB25 (RAB25, member RAS oncogene family)
- RPP38 (ribonuclease P/MRP subunit p38)
- RPS4Y1 (ribosomal protein S4 Y-linked 1)
- SCAF8 (SR-related CTD associated factor 8)
- SLC20A1 (solute carrier family 20 member 1)
- SOX4 (SRY-box transcription factor 4)
- SPINT2 (serine peptidase inhibitor, Kunitz type 2)
- SPTAN1 (spectrin alpha, non-erythrocytic 1)
- STC2 (stanniocalcin 2)
- STX3 (syntaxin 3)
- TACSTD2 (tumor associated calcium signal transducer 2)
- TBXA2R (thromboxane A2 receptor)
- TCN1 (transcobalamin 1)
- TESC (tescalcin)
- TIPARP (TCDD inducible poly(ADP-ribose) polymerase)
- TMEM47 (transmembrane protein 47)
- TSC22D2 (TSC22 domain family member 2)
- TSPAN8 (tetraspanin 8)
- UCHL1 (ubiquitin C-terminal hydrolase L1)
- VOPP1 (VOPP1 WW domain binding protein)
- WIPF2 (WAS/WASL interacting protein family member 2)
- ZEB2 (zinc finger E-box binding homeobox 2)
